# Strategy Pathogen Receptor-Pathogen-Derived Metabolite GSE115271 1

Organism: Mus musculus
Source: Enrichr library RNAseq Automatic GEO Signatures Mouse
Set type: genes differentially expressed between conditions of a GEO RNA-seq study

Up-regulated or higher (250):
Tagap, Nlrp3, Trex1, Srgn, Or10aa1, Ifi211, Pgap2, Gadd45b, Sertad1, Zc3h12c, Fosb, Slc16a3, Nfkbib, Fpr1, Rac2, Ifi213, Coq10b, Clec4e, Zfp36, Noct, Rsad2, Oasl2, Irak3, Oas1g, Zc3h12a,
Phf11b, Ets2, Phf11d, H2-T23, Oas1a, Plaur, H2-T22, Pin4-ps, Arid5a, Bcl2a1a, Cfb, Ly6e, Cxcl13, Ifit1, Ehd1, Cxcl16, Clec4a2, Ccl9, Ifih1, Oas3, Rabgef1, Insig1, Map3k8, Stat1, Il1rn,
Sp100, Stap1, Ddx60, Egr2, Fosl2, Vasp, C3, Nfkbid, Psmb8, Nr4a2, Cd83, Irf1, Mapkapk2, Ifi27l2a, Pde4b, Ifi206, Ms4a6b, Sod2, Ube2l6, Cfp, Ms4a6c, Tgif1, Dyrk2, Ptgs2, Pirb,
Ccrl2, Crem, Junb, Csf3, Thbs1, Isg15, Ccl12, Adora2b, H2-Q7, Bcl2a1d, Cflar, Il1a, Psme2, Thap6, Arrdc4, Ifit2, Casp4, Zcchc2, Samhd1, Tnfsf9, Slamf9, Ifi44, Rab20, Slamf7, Pilra,
Nr4a3, Prdx5, Rigi, Gch1, Pvr, H2-Q6, Rasgef1b, P2ry10b, Ier3, Marco, Ptges, Tlr2, Ifitm2, Pilrb1, Ebi3, Rnf19b, Cdkn1a, Cd14, Il2rg, Rilpl2, Plek, Dusp1, Gbp2, Saa3, Ifi35,
Klf2, Rtp4, Egr3, Clec4a1, Trim30d, Nfkbie, Prdm1, Bmp2, Il10, Ifit3b, Socs3, Sowahc, Fcgr1, Ccl4, Ifrd1, H2-K1, Ell2, Phlda1, Zbp1, Nfkbiz, Fpr2, Icam1, Lgals9, Gbp7, Ly6i,
H2-Q5, Igsf6, Ccl7, Gpr35, Usp18, Ripk2, Egr1, Slc31a2, Phf11a, Mlkl, GM10717, Stk38l, Siglece, Irf7, Clec5a, Hspa1a, Acod1, Csrnp1, Xaf1, Mmp14, Clec4a3, Hp, Nr4a1, Ppp1r10, Gm9845,
Ccl3, Slamf8, Tasl, Ldlr, Cmpk2, Lox, Zswim4, Zfp819, Trim30a, Rcan1, Orai2, Irak2, Ints12, Ccl5, Tspo, Cxcl2, Cd300e, Bst2, Tasl2, Tnip3, U90926, Sdc4, Nfkb2, Ikbke, Clec4n,
Gm8818, Dhx58, Slfn2, Slfn1, Ifi47, Ccl2, Ppp1r15a, Irf2bp2, Rel, Tnfaip6, Cxcl1, Tnfaip2, Oasl1, Ifit3, Dusp5, Cited2, Aoah, Fcgr4, Rsbn1l, Rgl1, Gem, Cebpb, Birc3, Isg20, Lst1,
Tiparp, Ifi209, Maff, Relb, Pim1, Lgals3bp, Slc13a3, Osm, Ifitm3, H2-M2, Glrx, Nfkbia, Klf6, Tnfaip3, Cxcl10, Mmp13, H2-T24, Edn1, Traf1, Otud1, Hilpda, GM10800, Ifnb1, Tnf, Ncf4

Down-regulated or lower (250):
Klhl42, Zscan20, Iffo1, Pdpr, Zkscan14, Col2a1, H2bc23, Zfp672, Asb8, Rnasel, Ctdsp2, Slc35e2, Tepsin, Kctd2, Tbc1d24, Fbf1, Swsap1, Gm12403, Zfp696, Lrp1, Pcnx2, Crebrf, Taf1c, Mtus1, Adamts10,
Pkib, Scarb1, Mtmr4, Paqr7, Ap5z1, Cbfa2t3, 0610030E20Rik, Gpr146, Btbd6, Ccdc33, Engase, Cnr2, Homez, Ift70b, Gpr160, Zfp866, Cdca2, Klhl6, Pik3c3, Zfp260, Nfrkb, Disp3, Hars2, Ago4, Man2a2,
Cramp1, Zfp449, Gse1, Gm20458, Rgs12, Armc9, Nav1, Pdik1l, Dusp6, Rtn4rl1, Gm14917, Slco2b1, Ccdc137, Arhgap17, Txnip, Tgfbr2, Ankrd23, Brat1, Arsb, Tent5c, Ankrd46, Tmem186, Nr1i3, Apobec1, Slc46a3,
Ppox, Bmyc, Pdk2, Stard9, AI467606, Zfp282, Zer1, AC149090.1, Arrdc3, Unk, 9930111J21Rik2, P2ry12, Sfi1, Arhgap45, Kmt5c, Fzd4, Ypel3, Glyctk, Ints6l, Gigyf1, Zfp287, Scyl3, Cebpa, Irf8, Rnf169,
Zfp748, Zfp563, Cdkn2aip, Ulk3, Zfp90, Aldh1l2, Zfp715, Tln2, Zfp69, Pik3r2, Cyb561d1, Zbed4, Chst10, Elac1, Pald1, Trim65, Il6st, Slc29a3, Miip, Zbtb9, Gm26965, Lcmt2, Rnf144b, Zfp1006, Tbc1d17,
Rad1, Zkscan1, Pgcka1, Tssk4, Ift122, Rbak, Zfp709, Zfp960, Zfp39, Tubgcp5, Rubcnl, Gm20605, Dcaf5, Arid3b, Gm8108, Dnajc28, Il16, Abtb1, Nat8l, Mettl17, 9430015G10Rik, Jrk, Klhl24, Paox, Dennd2c,
Cyp27a1, Gm12258, Cep68, Natd1, Tmem8b, Tbc1d14, Vsir, Usp42, Pms2, Hjurp, Zfp746, HIST1H2AP, Ndor1, Hhex, Gpr34, Zfp87, Vps9d1, Zfp688, Palb2, Sesn1, Inip, Zfp113, Vmac, Cracr2b, Cnnm3,
Naa40, Trmt112-ps2, Lysmd4, Smim10l2a, Trub2, Abcd2, Polm, Cul7, Zfp60, Anks3, Bmf, Trappc12, Tigd5, Tab1, Dyrk1b, Crkl, Eri2, Zscan26, Nudt16, Zfp512b, Lpar6, Krabd3, Ankrd39, Cenpa, Zfp280b,
9930111J21Rik1, Osbpl11, Rsrp1, Asb10, GM42688, Abl1, Cdadc1, Zfp12, Hpgd, Cabin1, Lpar5, Abhd6, Lrrk1, Dnaaf8, P2rx7, Rxra, Rgs11, Nanp, Nfx1, Mafb, Zfp316, Mtif3, Sft2d1rt, Susd3, Mlst8,
Nanos1, Lyl1, Ddhd2, Zscan22, AU022252, Mms19, Casp2, Tnfaip8l2, Ccdc142, Tef, Fmnl3, Zfp839, Rnf167, Rnase4, Tecta, Cx3cr1, Gtf3c4, Wdr89, Myo6, Yeats2, Bbs4, Dclre1a, Tmem181b-ps, Zfp629, Nim1k

Study: GSE115271
